CRCGN008_HEPG2_24H:F21
Homo sapiens, Harmonizome dataset Carcinogenome Chemical Perturbation Carcinogenicity Signatures

triprolidine.hcl monohydrate 9.5 um perturbation at 24 h in HEPG2 (Carcinogenome)

Set type: small molecule perturbation
Association: gene-small molecule perturbation associations by differential expression of gene following small molecule perturbation
Measurement: gene expression by L1000 assay

Increased expression (32):
INPP4B, ATP11B, ADRB2, CARMIL1, UBQLN2, CBR3, FZD7, SSBP2, CXCR4, CDCA4, APBB2, MAP3K4, PEX11A, CYCS, CCNF, PLSCR3, TBPL1, ADAT1, PMM2, SRC, GSTZ1, IKBKE, VEGFD, PHKA1, CHEK2,
DNAJC15, SCRN1, MORF4L2, APOB, KLHL9, PHOSPHO2-KLHL23, KAT6A

Decreased expression (27):
LDHD, TLCD3A, C2CD5, ADI1, CCNB2, RFC2, IARS2, HSD17B11, FASTKD5, ST6GALNAC2, ICAM3, WASHC4, CASP3, TWF2, HMG20B, CASP7, CIAPIN1, THEMIS2, NRIP1, SCAND1, FIS1, UNC119, ARHGAP4, ATP6V0B, ASL,
CD58, RESF1
